Organism: Homo sapiens
Source: Enrichr library LINCS L1000 Chem Pert
Set type: genes differentially expressed after treatment with a drug or compound
Resource: https://clue.io/

Up-regulated or higher (157):
ABCE1, AFF1, APAF1, APOBEC3A, ARHGAP19, ATOSB, ATP2A3, ATP6V0A1, AVEN, BCL6, BTG1, C11orf71, C6orf47, CALU, CAV2, CBLL1, CCDC91, CCL2, CCND2, CD4, CD40, CDC14A, CDK2AP1, CDKN1C, CFAP68,
CNOT3, CNOT8, COCH, COX7C, CPA2, DCAF11, DNAJC6, DOCK6, DPT, DPYSL4, DTNA, DYNC1LI2, EHD2, EI24, EID1, EPS15, ERG28, ETF1, GUF1, HAVCR1, HNRNPA3, HUNK, HUS1, ID4, IFI44L,
IFT81, IGF1R, IGF2R, IGFALS, IGFBP1, IGSF3, IL22RA1, IL27RA, IMPG1, INF2, INPP5B, INTS9, IQGAP1, ITCH, ITGA4, ITGB5, ITGB6, ITM2B, ITPR1, JUN, KCNA2, KCNJ16, KCNK5, KDELR2, KDM4A,
KIAA0509, KIAA0894, KIF15, KRT16, KRT19P2, KRT31, LMO4, LRPAP1, MAP2K2, MAPRE3, MATCAP2, MEIS3P1, MOG, MSX1, MT1G, MTMR7, MYBL2, NBR1, NCAM1, NCR3, NOS2, NOTCH2, NOX4, NPM1, NPRL3,
NR3C1, NR4A3, NRP1, NRXN2, NUDT18, OR10J1, PAX4, PHC1, PIGF, PLCE1, PLXNB2, PNP, PPFIBP2, PPIA, PPP1CA, PPP2R5D, PRCP, PRDM2, PREPL, PRNP, PRPH, PRPSAP2, PSG3, PTGDR, PTMA,
PTPN21, PTPN22, PWP1, RELB, RTN3, SHTN1, SIGLEC8, SOS2, SPICE1, SYNRG, TAF5, TALDO1, TANC2, TAPBPL, TBX10, TCF12, TCF3, TDRD3, TGM3, TM4SF1, TM9SF1, TOX4, TRIM3, TRPM3, UBQLN2,
ULK2, WDR59, XK, ZBTB24, ZC3H7B, ZKSCAN4, ZNF10

Down-regulated or lower (104):
ADH7 AMACR ANKRD12 ANKRD55 APBB2 AQP1 ARHGAP25 ARID5B ARRB2 ASB1 ATP2A3 ATP2C1 ATP6V1D AURKA B3GALT1 BABAM2 BAD BHLHE40 BIN1 BNC2 BTF3 CARMIL1 CASKIN2 CCHCR1 CCL18
CCL19 CCL5 CD81 CD86 CDV3 CEP131 CEP83 CGRRF1 CHD3 CHI3L1 CHIC2 CHMP6 COL10A1 CREBL2 CTSS CYP2D6 DAG1 DAXX DDR1 DEGS1 DEPDC5 DHRS2 DICER1 DKK3 DNAH17
DNAI2 DNAJC4 DNASE1L1 DPY19L2P2 DSG2 DSP EGFR EHD1 EHMT1 EIF2B3 ELK4 ESRRA ESS2 FAM149B1 FDFT1 FKBP4 GAPDH GFER GIP GPRASP3 GPX7 HAMP HCG4 HEBP1 HROB
HSPH1 IGHM KLHL21 LAMA3 MELK METRN MYL9 NMT1 NPC1 NRAS OARD1 OGT OPLAH PHGDH PLXNA1 PROS1 PSME2 PTK2B RAC2 RBM6 SH3BP5 SKIC2 SQOR STAT5B SYNGR3
TFDP1 TIMP2 XBP1 ZNF586

Set: CPC014 A549 6H-l-6307-10.0
